Gene list: PI4K2B
Species: Homo sapiens
Database: Harmonizome dataset LINCS L1000 CMAP CRISPR Knockout Consensus Signatures
Description: phosphatidylinositol 4-kinase type 2 beta. Phosphatidylinositol 4-kinases (PI4Ks) phosphorylate phosphatidylinositol to generate phosphatidylinositol 4-phosphate (PIP), an immediate precursor of several important signaling and scaffolding molecules. PIP itself may also have direct functional and structural roles. PI4K2B is a primarily cytosolic PI4K that is recruited to membranes, where it stimulates phosphatidylinositol 4,5-bisphosphate synthesis (Wei et al., 2002 [PubMed 12324459]).[supplied by OMIM, Jun 2008] (NCBI Entrez Gene Database, 55300)
Link: https://ncbi.nlm.nih.gov/gene/55300
Set type: gene perturbation
Association: gene-gene associations by differential expression of gene A following perturbation of gene B
Measurement: gene expression by L1000 assay

Increased expression (249):
EIF5A, S100P, BHLHE41, AQP3, HMGCS1, S100A9, KRT19, LTF, MAGEA3, FABP7, IGFBP4, CP, S100A8, COPS7A, HEY1, LCN2, GABRP, LINC00623, TFPI, KYNU, BBOX1, IGFBP2, CST1, CSTA, TACSTD2,
KRT13, CHI3L1, KCNJ16, MSMB, IFI6, IFI16, RARRES1, NEBL, MMP7, SMAD3, PSCA, LGALS13, GPRC5A, CHST15, SLCO1B3, UCP2, TAPBP, TMEM100, TNFSF10, ROBO1, PUF60, SLC5A6, ADD3, TRIB2, GPX3,
SYNM, BMP7, NME4, ANXA6, PITX3, EDN3, MX2, MME, ALCAM, ALDH5A1, CYBA, DYNLT1, CYBB, MAGEA12, PRAME, TGFA, NQO2, LRP4, XIC, CXCL5, CSRP2, SLC24A3, PDE8B, ADORA2B, MARCKSL1,
ID3, ARNT2, GBP1, CEACAM6, DDX42, PTPRK, KRT7, MXI1, GALC, BAG3, MT1G, TIMP4, GREM1, FTH1, PHF11, RCAN1, SERPINB3, DHRS3, ANXA10, HSD17B11, DDIT4, GPR65, SLC6A14, VEGFA, LPAR6,
SOX9, ENPEP, TRIP6, VTCN1, CYP1B1, IFIT1, RAP2A, CDH6, MICB, IFI44, PRKCA, ITGB4, BAMBI, BCHE, SELENBP1, ALDH3A1, NR2F1, TCN1, CUTA, IL7R, KLK10, CDC42, PSAP, RPIA, TSC22D1,
DKK1, ATOX1, KRT23, PLAAT4, TMEM158, MUC5AC, RNASET2, TNFAIP2, CTSB, TIMP1, FABP4, CETN2, S100A12, PROM1, TRIM14, ASS1, IFT38, DOK5, AK4, PITX1, SERPINA3, MT1F, EPHA2, MSMO1, SRGN,
NQO1, INHBB, ARHGEF6, FCGBP, CHST2, NPL, ALOX5, RGS10, SERPINB4, CLU, GANAB, FOXF1, CSF2RB, EN1, SLC15A2, FNDC3B, IFI27, IGFBP1, PPBP, CHRM3, OBSL1, COTL1, CTSK, PLPP3, CFI,
ZCCHC24, KRT15, PRKD3, SLC4A4, CYP4B1, FXYD3, KCNJ15, NMU, GALNT14, SPARCL1, SATB2, CX3CL1, SDC3, CPVL, DRC9, TOR3A, FERMT2, IL1RN, SCPEP1, C1orf54, EDN1, YTHDF1, PSMB9, PMP2, CYP24A1,
GABRE, CD59, ST8SIA1, SERPINB5, KCNN4, LAMA4, LASP1, FPR1, CREG1, ANXA2, ITM2C, MT1H, IL15, ORC1, CSPG5, MCUR1, TNS3, ACP2, PLBD1, BLVRB, ANXA1, MT1X, VCAM1, CSTB, TPM2,
F3, MDK, RIN2, PMS2P5, MGAM, TRIOBP, CHMP2A, MYO1C, HCRT, M6PR, PCOLCE2, RAB29, SLC14A1, OLIG2, PTN, RXYLT1, SNX10, BCL3, LGALS1, HNMT, PI3, GPM6A, ENTPD1, CX3CR1

Decreased expression (250):
PCNA ATP8A1 CCP110 GLS MAP7 SIRT3 ARPP19 GULP1 PLS3 MFAP5 ABCB1 ANKRD10 CHGB SPINK2 RUFY3 SPTSSA SELENOP RCAN2 ATP8B1 ITM2A GPC3 SCG5 MAN2A1 COMP DAPK1
SMS CCN3 DLK1 TSPYL4 SECISBP2L CTNNAL1 LSM5 THBS2 ACAT1 TLE4 COL14A1 PBX3 HSPA4L CYFIP2 DNAJB6 BTBD3 PLCXD1 CDS1 SLC38A1 PPP2R1B TSC22D2 RPS4Y1 TGFBR2 SPINK1 ALDH1A1
GNAI1 PTGIS PHACTR2 SFRP1 CD200 MEG3 SFRP4 SGMS1 FGF9 STK10 HACD2 RAB3B PSD3 CADM1 KLF4 SNX7 JMJD1C DIXDC1 COBLL1 MBL2 DCK RUFY2 CELF2 CLEC3B PEG10
NFATC3 CUX1 MYO1D RELN CACNA2D2 PPM1B SIRT1 F2RL1 TCF4 PCLAF L1TD1 HOXC6 ADCY1 ACSM3 DACH1 SYT1 BEX1 TFPI2 POLR2D MYO5C REC8 IMPA2 SMAD7 STK26 SRSF1
PPP4R3A SYBU SKIC8 MAPRE2 SDC2 IGFBP6 KIAA0930 IDH3A EML1 TFF3 CHORDC1 MFAP4 SLIT2 ZNF536 NEDD4L STMN2 ZDHHC11 DEGS1 SNAP25 TAGLN CCL14 SLC19A2 CLDND1 TTC39A HMBOX1
SEPTIN10 NDRG1 THBS1 GCH1 GRB14 RALGAPA1 ACSL1 CPB1 PRRG1 EIF1AX CCL2 UGT2B17 TNXB NEFM PLEKHA1 RASA4 PIK3C2A PLAGL1 TOX3 OGT ABCG1 SLC39A6 PLA2G2A TOPORS PROCR
EXPH5 PRKCZ STXBP3 MAN1A1 TWSG1 OXA1L BSG PAXIP1 PDGFD FAR2 PHYH ENPP2 DEPTOR PCCB CNTNAP2 SHTN1 H2BC12 HDGFL3 EGR3 FBLN5 EPB41L3 GAB2 RFC5 SH3GL3 PTK2
FGL1 SIK3 NCAPD3 FBN1 TMED7 EP300 ELN ATRX NFASC RAPGEF5 RAP1GAP2 RIMS3 YWHAB ABCA8 UGT8 HMGB3 SFTPB LAMP2 HIPK3 AK1 OAZ1 HPRT1 ACAD8 PRKCB WASHC4
MEN1 LUM SNHG14 DCP1A SCAMP1 H2AZ1 NCOA2 ANO3 BNC2 OSBPL1A ERG AHCYL2 AGPAT5 ABHD17B STRN3 ITPR1 SCGN SEC23B CA2 BLTP1 DEFB1 NPY ZNF281 TGFBR3 FBLN1
SCGB1D2 GASK1B ARHGAP44 EIF1B HDAC5 RAD21 RAB11A YWHAH MRPL42 EREG FKBP3 TACC1 ADH1B ZG16 MED14 TUBB4A CASD1 PHB1 PTPRD PAWR SCNN1A SEMA3C TPD52L1 SLC7A6 TMEM47
